CPC014 HCC515 6H-s1039-10.0
Homo sapiens, Enrichr library LINCS L1000 Chem Pert

Set type: genes differentially expressed after treatment with a drug or compound
Resource: https://clue.io/

Up-regulated or higher (38):
AAGAB, ACD, AGL, ALDH7A1, ALG8, ANXA2P2, APBB2, ATP6V0A1, ATP6V0C, ATP6V0E1, BCL6, C5, CAPN10, CBLL1, CCDC30, CCND2, CCT8, CROCCP3, CYP1A2, DNMT1, DUSP26, EPHA3, GATA2, HSPH1, KNG1,
LAP3, LOX, MIS18A, NPR1, OSBPL7, OSM, PTMA, PTPN21, TBC1D1, VIPAS39, ZSCAN5A, ZSWIM1, ZWILCH

Down-regulated or lower (37):
CCNF CHRNA5 ABCE1 HCG4B CYP3A43 PRPF4 PSMD4 DNAL4 AURKA AOX1 PDIA6 IGFBP1 SPX SYNRG SLC26A1 ACSL5 DSG2 APOA1 AKTIP IGFBP2 ARHGAP33 C6orf62 LAMB4 SMC4 CALCB
CASP10 NMT1 CTDP1 ATP2B1 NRP1 GABRA4 TMT1A ADA RNH1 ERAP1 RTN2 DTNB
